# MBD2 KO MOUSE GSE48653 CREEDSID GENE 1051 UP

Organism: Mus musculus (genes given as human orthologs)
Source: ChEA3 benchmark signatures
Content: genes that go up after a single transcription factor is knocked out, knocked down or overexpressed (GEO study)

Genes (389):
ADAM9, ADAMDEC1, ADAMTSL4, ADGRE1, ADGRE4P, ADGRG3, ADSS1, AHSA1, AHSA2P, AIF1, ALOX15, ALOX5AP, ALPL, ANXA1, ANXA3, AP3S1, APOBEC1, APOBR, APOE, APP, APPL2, ARG2, ASAH1, ASF1B, ASPRV1,
ATF3, BAG3, BASP1, BATF3, BCAR3, BIRC5, BLK, BLNK, BTK, C1QA, C1QB, C1QC, C3, CACNA1S, CACNB3, CACYBP, CADM1, CAMP, CCDC88A, CCL3, CCL4, CCL5, CCNA2, CCNB2, CCR1,
CD14, CD163, CD177, CD19, CD200, CD22, CD24, CD300A, CD300LF, CD302, CD5L, CD68, CD7, CD74, CD79A, CD79B, CD9, CD93, CDK1, CEACAM1, CEBPB, CEBPD, CELA1, CFP, CHAC1,
CHORDC1, CHST1, CIITA, CISD1, CITED2, CKAP4, CKS1B, CKS2, CLEC7A, CLIC4, CPA3, CREB3L2, CREG1, CRELD2, CRTAM, CSF1R, CSF2RBP1, CSF3R, CST3, CTSC, CTSG, CTSH, CTSL, CTSZ, CYBB,
CYCS, DDC, DDIT4, DDX3Y, DERL3, DNAJB9, DNTT, DOK3, DRAM1, DSTN, DUSP6, E2F8, EAF2, EBF1, ECM1, EDEM2, EDF1, EHD4, ELANE, ELL2, ELOVL6, EMP1, ENDOU, ENPEP, EOMES,
EPX, F13A1, F5, FCER1A, FCER1G, FCGR2B, FCGR3A, FCGRT, FCRLA, FES, FGD2, FGR, FKBP2, FKBP4, FLT3, FN1, FNDC3A, FOS, FOSB, FPR1, FPR2, FUT8, GEM, GGA2, GNS,
GRN, GSN, GZMA, GZMB, GZMK, H1-2, H2AX, H2BC4, HACD2, HACD4, HCAR2, HCK, HDC, HEBP1, HERPUD1, HHEX, HLX, HMGN3, HMOX1, HP, HSP90AA1, HSP90B1, HSPA1A, HSPA1B, HSPD1,
HSPE1, HSPH1, IER3, IFI30, IFITM1, IFITM2, IFITM3, IGHG3, IGK, IGSF6, IL18, IL1B, IL21, IL5, IL6, IRF8, ITGAM, ITGAX, ITM2A, JCHAIN, JDP2, JUN, KCTD12, KLF4, KLF5,
KLHDC2, KLRC1, KLRD1, KMO, LAG3, LAMP2, LAP3, LCN2, LGALS3, LGALS7, LILRB1, LILRB4, LITAF, LMO2, LMO4, LRG1, LRP1, LRRC59, LST1, LTB4R, LTF, LY6D, LY86, LYL1, LYN,
MAFB, MANF, MARCKS, MCM2, MEF2C, MERTK, METRNL, METTL9, MGST1, MKI67, MMP14, MMP8, MMP9, MORF4L2, MPEG1, MPO, MRC1, MRPL20, MRPS12, MS4A1, MSRA, MSRB1, MT1A, MT2A, MTM1,
MYADM, MYB, NAAA, NACC2, NAPSA, NCF1, NCF2, NFE2, NKG7, NR1I4, NR2F6, NSG2, NUF2, OGFRL1, OOSP1, ORM1, OSTF1, P4HB, PACSIN2, PADI4, PAFAH1B3, PBK, PDIA4, PGAM1, PGD,
PGLYRP1, PILRA, PKIG, PLA2G7, PLAC8, PLAUR, PLBD1, PLCG2, PLD4, PLEK, PLEKHO1, PLIN2, PLOD1, POLE2, PON3, POSTN, POU2AF1, PPIC, PRDM1, PRG2, PRG3, PRG4, PRICKLE1, PRTN3, PSAP,
PTGR1, PYCR1, PYGL, RAB30, RAB32, RACGAP1, RAD51, RAG1, RELN, RFC4, RGCC, RGS18, RHOB, RHOQ, RHOU, RNF130, RPAP3, RPS27L, RRM2, S100A8, S100A9, S1PR5, SAP30, SASH1, SCPEP1,
SDC1, SDF2L1, SELENOM, SERP1, SFI1, SIK1, SKAP2, SLAMF7, SLC11A1, SLC16A1, SLC16A6, SLC35B1, SLC3A2, SLC40A1, SLC45A3, SLC60A1, SLC7A7, SLPI, SMIM3, SNRPD1, SOX4, SPI1, SPIB, SPIC, SPRY2,
SSR2, STIP1, STMN1, SYCE2, SYK, SYVN1, TALDO1, TBC1D8, TCF19, TCF4, TFDP1, TGFBI, TGM2, THBD, THEMIS2, TIFA, TM6SF1, TMED3, TNFAIP2, TNFRSF13C, TNFRSF17, TPI1, TPST1, TRAF2, TSC22D1,
TSPAN4, TXNDC5, TYROBP, UBE2C, UGT1A10, UHRF1, UNC93B1, VCAM1, VPREB1, VPREB3, XBP1, XDH, ZEB2, ZFYVE21
